Organism: Homo sapiens
Source: Enrichr library LINCS L1000 Chem Pert
Set type: genes differentially expressed after treatment with a drug or compound
Resource: https://clue.io/

Up-regulated or higher (210):
AASS ABCA1 ABCA4 ABCA5 ABCC2 ABCF2 ADAMTS7 ADAMTS8 ADCY2 ADCYAP1 ADH5 ALDOB ALMS1 ALOX5AP ANKRD12 ANO1 ANO2 ANP32E AOX1 AP3S2 APEH APMAP APOA1 APOBEC3G APOE
ARHGAP33 ARIH2 ARL4D ASMT ASRGL1 ATG12 ATP11A ATP2B1 ATP2B3 ATP5MJ ATP6V0E1 B9D2 BLCAP BMP15 BMP3 C11ORF48 C11orf71 C5 CACNA1I CALU CASKIN2 CAV1 CBLL1 CCDC92 CCHCR1
CCKAR CCL25 CCNA2 CCNC CCND1 CD40 CD55 CD81 CDC14A CDC14B CDHR1 CDK5R1 CEBPD CEP72 CETN1 CFH CHRNA4 CLIP3 CLN3 CNMD COCH CRBN CRHR1 CYP2D6 CYP4F11
DACT1 DBH DCAF10 DDB1 DFFB DHPS DNAH6 DNAJC6 DNMT3L DTL DTNA DYNC1LI1 ECHS1 EDDM3B EDEM2 EDEM3 EHD2 ENPP1 EP300 ERAL1 ERLIN1 EXOG FAIM FERRY3 FLJ42627
GAPDH GHR GHRHR GNL2 GOLGA2 GPC4 GPER1 GRM5 GRN GUF1 HADHA HAVCR1 HAX1 HBB HEMK1 HIGD1B HIP1R HLA-DMA HLA-DRA HNRNPA3 HOXB8 HS3ST1 HSD17B11 IDH2 IGFBP1
IL6ST IQCH IQGAP1 ISL1 ITGA8 ITGBL1 JMJD7 JPT2 JUN KCNJ12 KCNJ5 KIF2C LDHA LOC100130354 LONP2 LOXL1 LOXL2 LSM14A MAP2K2 MARCKS MBOAT7 MEIS3P1 MPC2 MPIG6B MT1G
MTMR7 NBR1 NCR3 NKAPD1 NOX4 NPEPL1 NPR2 NRF1 NRP1 NUP93 PAX4 PAX8 PDE4DIP PDGFRA PKP3 PLCE1 POLR2B PPID PRCP PRKAR1A PSMB8 PTGDR PTK2B PTN PTPN13
PTPN21 RAP1GAP RBM15B RRP8 SKIC2 SLC2A6 SNCA SNHG20 SORBS3 SOX11 SPACA9 SPAG7 STAT3 STIMATE STK10 STX1A STXBP2 SYNGR3 TANK TBC1D9 TCP11L1 TDRD3 TENT4A TIMM44 TLCD3A
TLE6 TMCC1 TMEM230 TMEM97 TNFAIP8 UBAP2L UNC93B1 VWA7 WSB2 ZNF132

Down-regulated or lower (152):
AAK1, ACOT7, ACSL5, ACTB, ADAM5, ADRA1A, AGFG1, AKTIP, ALDOA, AMD1, AMH, ANAPC5, ANKRD36BP2, ANXA2P3, ANXA5, APBA2, APBB2, ARHGEF40, ARL6IP1, ARMH3, ASB1, ASCL1, ASGR2, ASIC1, ATP5PF,
ATP6V1D, ATP7A, ATP9A, BAD, BAIAP3, BRCA2, BTN3A1, C2CD2, CABIN1, CALM3, CAPN2, CAPNS1, CAPZB, CBLB, CD14, CD80, CD86, CDC14A, CDC16, CDKN1A, CENPC, CETN3, CHIC2, CIB2, CMA1,
CMPK1, CNIH1, CNOT4, COL5A1, COPB2, CPNE3, CR2, CTTN, CYP1A2, DAXX, DBN1, DICER1, DKC1, DNAJC9, DOK1, DRD3, DTNB, DUSP3, DYSF, EED, EFCAB14, EFEMP1, EFNA4, EID1, EIF3K,
ELK1, EML3, EMX1, ESRRA, FERMT2, FKBP4, FN1, FYN, GAL, GATA2, GFI1B, GFRA4, GLOD4, GNA11, GPRC5B, GRK3, GTSE1, HDGFL3, HNRNPH2, HNRNPH3, HROB, IL16, IL1R1, INKA2, KAZALD1,
KCNK15, KCTD14, KDSR, KRT8P12, LAGE3, LILRB3, LSR, MAPK9, ME2, MSH6, MYL9, NGRN, NIBAN1, NPY6RP, NR0B1, NR0B2, NT5DC2, ODR4, OXCT1, P4HA2, PIN1P1, PLEKHH3, PRKACA, PROS1, PRR16,
PSME1, PTK2, RACK1, RAI14, RECK, RMDN3, RPN1, RRP12, SBSPON, SMNDC1, SPTAN1, STAT5B, TARBP1, TEDC2, TIMM17B, TMEM242, TPD52L2, UBE3B, WNT6, ZC2HC1C, ZMYM2, ZNF821, ZNF862, ZSCAN12, ZSCAN16,
ZYX, ZZEF1

Gene list: CPC008 VCAP 24H-vu0418946-2-10.0
